Organism: Homo sapiens
Source: Enrichr library RNAseq Automatic GEO Signatures Human
Set type: genes differentially expressed between conditions of a GEO RNA-seq study

Up-regulated or higher (250):
ACTR10, ADCY1, ADM2, AIG1, ALDH6A1, ALOX5AP, ALPK1, ANKMY2, APBB3, ARFGAP3, ARHGAP9, ARSG, ASNS, ASPHD2, ASS1, ATF3, B4GALT3, BBC3, BEST1, BEX1, BEX2, BEX4, BMP2K, BTG1, CALCOCO1,
CAPS, CBS, CBX4, CCDC149, CCDC50, CCNG1, CCNL2, CCPG1, CDK13, CEACAM21, CEBPB, CEBPG, CEP120, CEP164, CH507-396I9.7, CLGN, CLK1, CNOT12, COBLL1, COL21A1, COXFA4L2, CPT1B, CREBRF, CSPG4P10, CYP2R1,
DDHD2, DDIT3, DNASE2, DYNC2H1, EDA2R, EIF1, EIF2AK4, EIF4EBP1, ELAPOR2, ERBIN, ERICH2, ERN1, ESRP1, ESYT1, ETS2, EVI5L, FAM107B, FAM231D, FBXW7, FCHO1, FCRLA, FECH, FTH1, FYN, GARRE1,
GATAD1, GDF15, GFPT1, GOLGA1, GOLGA2P7, GOLGA6L9, GOT1, GPCPD1, GPR160, GTF2IRD1, GTPBP2, H2AC6, HABP4, HERPUD1, HLCS, HOPX, HSPA13, HTR7, HYOU1, IDH1, IFRD1, INHBC, INHBE, INPP4A, INPP5B,
INPPL1, INSR, IRF2BP2, IRF4, JDP2, JMY, KCNA2, KDM7A, KIZ, KLHDC7B, KLHL24, KLHL6, KRCC1, LAMP3, LONP1, MAGED2, MAP1LC3B, MAP2, MARS1, MEI1, MFAP3L, MIA2, MKX, MOCS1, MORN4,
MYO5B, N4BP2L2, NADK2, NBPF6, NBR2, NETO2, NFAT5, NFE2L1, NIBAN1, NMRK1, NPHP3, OPTN, OSBPL1A, OSCAR, PAG1, PAOX, PARP8, PCK2, PCLO, PDCD4, PFN2, PGGHG, PHGDH, PIERCE2, PIP5KL1,
PLAC1, PLPP5, PLSCR1, PLXDC2, PMAIP1, POLR3C, PPDPF, PPP1R15A, PRH1-PRR4, PSAT1, PTEN, R3HDM2, RAB33A, RAB39B, RAB43, RBCK1, RCAN2, RCN1, RHOBTB3, RHOQ, RIMBP3B, RNF115, RNF122, RNF157, RNF170,
RNF187, RNF41, ROCK1P1, RP11-162P23.2, RP11-504P24.3, RPS6KA2, RTL8A, SARS1, SCN3B, SEL1L, SENP2, SERPINI1, SESN2, SH2D3C, SH3BGRL2, SKAP1, SLC2A10, SLC35F1, SLC38A2, SLC3A2, SLC43A1, SLC67A1, SLC6A9, SLFN5, SMAD3,
SMC6, SMIM14, SNHG32, SNTB1, SOS2, SPATS2L, SPIRE1, SPPL2A, STAT2, STOM, SYTL1, TATDN3, TCEA1, TES, TIFA, TK2, TMEM154, TMEM175, TMEM178A, TMEM267, TNFRSF10B, TP53, TPBG, TRIB3, TRPM8,
TSC22D3, TSEN15, TSLP, TUBE1, UBE2QL1, ULBP1, UPP1, USP32P1, USP32P3, VEGFA, VPS8, VWA5A, WARS1, WBP1, WDR41, WIPI1, WSB1, XPOT, ZBED3, ZC3H6, ZFAND1, ZFAND3, ZFYVE9, ZMAT1, ZNF117

Down-regulated or lower (250):
ACOT7, ADA, ADM, AGPAT5, AHNAK, AHSA1, ALDOA, ALG3, ALG8, ALYREF, AMD1, ANKRD12, ANLN, ARHGAP11A, ATAD2, ATAD3A, ATP2B4, BEST3, BRI3BP, BTN2A2, BUB1, C1R, C21orf140, CALM2, CAV1,
CBLN2, CCDC86, CCND3, CCNF, CCT2, CCT6A, CD320, CD9, CDC25A, CDC6, CDCA3, CDCA5, CDK1, CEMIP2, CENPI, CGN, CHMP4B, CKS2, CLSPN, COLGALT1, CORO1C, CRIP1, CSE1L, CSF2RB, CTD-2287O16.1,
CTPS1, CXCR3, DBI, DCK, DCTPP1, DDAH1, DDIAS, DDN, DEK, DEPTOR, DHCR24, DHX9, DLGAP5, DSCC1, DTL, DYRK2, E2F2, E2F8, EBNA1BP2, EBP, ENO2, ERCC6L, ESCO2, FABP5, FABP5P7,
FAM111B, FANCI, FASN, FEN1, FERMT1, FIRRM, FKBP4, FKBP5, FOXM1, FTSJ3, G3BP1, GJA1, GLA, GLDC, GMNN, GPATCH4, GPR75-ASB3, GTF2IP4, HACD3, HAT1, HEMGN, HES6, HMGA1, HMGCS1, HNRNPA2B1,
HRH2, HSP90AA1, HSPB1, HSPH1, ICOSLG, IDI1, IFI30, IKBKE, INCENP, ITPRIPL1, JAKMIP1, JCHAIN, JPT1, JPT2, JUNB, KCNH2, KIF3C, KNL1, LDHA, LIMK2, LRP8, LRRC20, LRWD1, LUZP1, LYAR,
MAD2L1, MCM10, MCM4, MKI67, MPZL2, MRTO4, MSH2, MSH6, MT-ATP8, MT-CO1, MT-CO2, MT-CO3, MT-ND1, MT-ND2, MT-ND3, MT-ND4, MT-ND4L, MT-ND5, MT-ND6, MTATP6P1, MTCL1, MTCO1P12, MTCO3P22, MTND2P28, MTND4P12,
MTND4P24, MTND5P10, MTND5P11, MYB, MYC, MYH10, MYO7A, NAA15, NAV1, NCAPG2, NDC1, NDUFV2, NHSL3, NKRF, NME1, NOL11, NOP14, NT5DC2, NUP188, NUP205, PA2G4, PARPBP, PBK, PCDH1, PCP4,
PEG10, PGAM1, PGRMC1, PKM, PKP2, PNP, PODXL, POLD2, POLR1G, PRDX1, PRR15, PSMD1, PSMD14, PTMA, RAB36, RACGAP1, RANBP1, RASSF2, REEP1, RELT, RRM1, RRM2, SCN3A, SFN, SLC16A10,
SLC19A1, SLC20A1, SLC38A5, SLC5A3, SLC6A6, SLF1, SMC4, SNRPE, SPAG5, SPARC, SPC25, SPINT1, SRRT, SRSF2, SRSF3, ST8SIA2, STK38L, SUPT16H, TAF4B, TCP1, TFDP1, TFRC, TKT, TMEM106C, TMEM178B,
TMEM201, TMEM97, TMPO, TMX1, TOB1, TOMM5, TOP2A, TPI1, TPST2, TRAM2, TRERF1, TRIP13, TSLIG3B, TUBA1B, TUBA1C, TUBA4A, TUBB, TUBB4B, TYMS, UHRF1, UMPS, UTP20, VDR, WDR3, WDR62

Set: Allosteric Hsp70 Perturb Proteostasis GSE148659 1
Study: GSE148659
